# Danazol-95 uM in DMSO-Rat-Primary rat hepatocytes-1d

Organism: Rattus norvegicus
Source: Enrichr library DrugMatrix
Set type: genes differentially expressed in rat or human cells and tissues after a compound
Resource: https://ntp.niehs.nih.gov/drugmatrix/

Up-regulated or higher (377):
Rpl10, Psmb3, Sdf2l1, Apoc1, Slc35e3, Fkbp1a, Rps10, Pigu, Baat, Kdelr1, Rhoa, Itprid2, Snrpel1, Txndc12, Lsr, Pnp, Abhd17c, Cxcl9, Ube2j2, Rnf128, Dkc1, Rbm8a, Slc27a2, Plbd2, Mgst1,
Pgk1, Dnajc3, Psmd2, Vps9d1, Pecr, Atp6v0b, Grn, RGD1563521, Adh1c, Mrpl28, Mrpl18, Slc3a2, Gpr21, Mxd4, Papss2, Trpc4ap, Cuta, Tmem175, Dohh, Psme3, Manf, Ccdc86, Hipk2, Mfn2, Mif,
Atp6v1f, S100a10, Echdc2, Zbtb7a, Fam107b, Wfdc2, Coa5, Kdelr2, Anp32a, Coq4, Enc1, Klf4, Hmga2, Dusp22, Paics, LOC685548, Psmg1, Sult1a1, Tmed9, Tpp1, Pon1, Gadd45gip1, Lman1, Pdlim5, Rpl29,
Ubqln1, Ctsf, Psmb2, Fads3, F5, Wdr36, Phlda3, Mtdh, Taldo1, Sars1, Tsc22d1, Gtf2b, Xylb, Chmp6, Tmem222, Acads, Bri3, Rpl10a, Timm8a1, Tes, Bzw1, Olig1, Pbld1, Rbm10, Ldha,
Lamtor2, Acta1, Vps29, Egfr, Sox4, Tuba1b, Rps3a, Pdia4, Rab5if, Timcc, Psma5, Hprt1, Havcr1, Cox7b, Cox5a, Creg1, P4ha2, Mpp1, Vdac2, Bcap31, Dynll1, Fam120a, C9, Smad5, Popdc2,
Glod5, Psma4, Tnfrsf12a, Mtmr9, Eif5b-ps1, Eif3a, Akr1c14, Carhsp1, Dus1l, Ccdc51, Ip6k1, Snrpb, Prkci, Cyp51, Pkp2, Nek9, Atp5f1d, Fat1, Lgals3, S100a16, Ipo7, Rbp1, Guk1, Rad23b, Hhex,
Slc25a3, Cxcl1, Nr1h3, Rpsa, Vtn, Nap1l1, Gsta2, Msrb1, Psma2, Mrpl53, Adm, Palm2akap2, Rnasek, Rab11fip5, Acta2, Fam162a, Lamp2, Pnrc1, Orm1, Gbe1, Tln1, Myo9b, Clu, Cdc42, Acsl1,
Tprg1l, Gda, Farsb, Cstb, Ybx1, Ddx39a, Adora3, Mtmr11, Rps11, Cfl1, Mapk6, Rpl32, Agt, Brd2, Hp, Ccl2, Swi5, Cxxc5, Tmed10, Serpina3n, Purb, Cdc50a, Lrrc42, Ace, Zwint,
Lmbrd1, Erp29, Rbpms2, Mdh2, Gstp1, Vkorc1, Msmo1, Tacr1, Selenow, Akap4, Etf1, Rsad2, Gfer, Abhd2, Flna, Cdh1, Mrpl17, Cideb, Prdx2, Hspb8, Pi4ka, Ccn2, Laptm4b, Tbca, Atp5po,
Arfgef1, Ninj1, Psma6, Atp2b1, Nlgn2, Rack1, Baz1b, Atp6ap2, Cpne3, Pts, Glmp, Dpyd, Tsn, Rbpms, Rps15, Eif4a1, Desi2, Apoa1, Rps5, Cib1, Wsb2, Mrps18b, Rab8b, Cops9, Col4a1,
RGD1565157, Gpnmb, Osbpl9, Stat3, Tubb4b, Pdk2, Psmc2, Trim28, Sert1, Cog2, Snw1, Wbp2, Lamp1, Creld2, Mgmt, Comt, Bag3, Rraga, Fxr2, Zfp36l1, Rbis, Prdx1, Npc2, Ndufa3, Fads1,
Tmbim6, Sec11c, Rpl39, Pitrm1, Acadm, Herc4, Itih3, Rars2, Calm2, Tecpr1, Rai14, Nit1, Ltap1, Cox17, Sdc2, Tagln, Ndufa5, Sertad2, Rps19, Ube2b, Gpx2, Slc38a2, Hadhb, Proc, Park7,
Ndufb10, Pkdcc, Tsc2, Map3k12, Tmem205, Serpina3m, Sigmar1, Gabarap, Fn1, Wbp1l, Timm13, Fetub, Rps17, Pdia3, Myh9, Smpd1, Slc31a2, Macir, Tubb5, Rfwd3, Stt3b, Lypla2, Ypel3, Psmd6, Abi1,
Copz1, Mgat3, Hspa5, Srrm2, Sec11a, Kmt5a, Ddx24, Ptprj, Kmt5c, Fgb, Hexa, Isyna1, Ddx6, Sod1, Itm2c, Ran, Cpd, Ppp3ca, Emc3, Sub1, Canx, Alb, Mrpl45, Ptpn21, Ctf1,
Ttc1, C1h11orf98, Sc5d, Furin, Polr3a, Cebpd, Ankrd13c, Npm1, Pmvk, Cp, Dusp3, Lamtor1, Grpel1, Utp3, Ywhah, Nedd8, Apoa5, Eif4ebp1, Ang, A2m, Prdx4, Bax, Csrp1, Tpt1, Dars1,
Nme1, Jtb

Down-regulated or lower (223):
Acadl, Acot13, Actl6a, Adam15, Adi1, Adss2, Adtrp, Ahcy, Akr1a1, Akr1b15, Akr1d1, Akr7a3, Anpep, Apcs, Apoa2, Apoe, Arhgef7, Armc10, Atp5f1c, Atp5mc2, Atp5mc3, Babam2, Brox, Bsg, C13h1orf115,
C18h18orf32, C5h1orf174, Ca2, Ca3, Cavin3, Ccdc17, Ccdc28a, Cd1d1, Cd63, Cdh17, Cdv3l1, Cela1, Chd7, Chmp5, Churc1, Ckap5, Cnn3, Col4a5, Commd8, Cops6, Cr1l, Ctsl, Cxcl11, Cyp2c22, Cyp3a18,
Cyp4f6, Ddi2, Dhrs1, Dis3l, Dnaja2, Dnpep, Dusp2, Dynlt3, Eef1b2, Egln1, Ei24, Eif2b3, Eif4e2, Eif5, Epcam, Ephx1, Ephx2, Fabp1, Fam216a, Fam91a1, Fbxl5, Fbxo7, Fcf1, Fth1, G0s2,
Gchfr, Gclc, Gclm, Glb1, Glul, Golga7, Gpm6a, Grhpr, Gspt1, Gstm1, Gsta3, Gstt3, Hmgn3, Hmox1, Hnrnpk, Hnrnpm, HSD3B, Hspa8, Hspe1, Il15, Inpp5f, Ints14, Irf7, Kcna2, Lcn2, Ldhal1,
LOC100910973, LOC120101643, Lurap1l, Macrod1, Man2a1, Manba, Mbd3, Mgat4b, Mrfap1, Mrps35, Mst1, Mterf4, Myadm, Nap1l4, Nfe2l2, Nipsnap3a, Nqo1, Nr0b2, Nrep, Nsun2, Nudt21, Ola1, Osgin1, Ostf1, Pdlim1,
Pdpk1, Perp, Pgam1, Pgap6, Pgrmc1, Phb2, Pmpca, Pnpla2, Poglut1, Ppfibp1, Ppif, Ppp2cb, Prph, Prps1, Prr13, Psmb10, Psmb7, Psmc1, Psme2, Pttg1ip, Rab11a, Rarres2, Rbbp7, Rbm3, Reep6,
Resf1, RGD1561117, RGD1561181, RGD1564906, Rmi1, Rnase4, Rnps1, Rpl12, Rpl23, Rps20, Rps8, Rrp7a, Rufy1, Sdcbp, Sdhb, Sdhd, Selenop, Serpina10, Serpina3c, Sf3b2, Sft2d2, Skap2, Skic8, Slc22a18, Slc38a4,
Slc39a4, Slc40a1, Slc6a18, Sms, Snn, Snrnp200, Sorbs2, Spcs3, Spp2, Sqor, Srm, Srsf11, Ssr2, Stip1, Stx4, Tagln2, Tars1, Tceal9, Tcp1, Tent2, Tle5, Tm4sf4, Tmem128, Tmem176a, Tmem50a,
Tmod3, Tomm20, Tpm4, Trnt1, Tsku, Tspan3, Txn1, Txnl4b, Ube2g2, Ubl3, Ubr7, Ugdh, UGT1A6, Ugt2b15, Upb1, Urah, Use1, Vdac3, Vmp1, Wdr1, Xpo1, Yipf1
